Organism: Homo sapiens
Source: Enrichr library LINCS L1000 Chem Pert
Set type: genes differentially expressed after treatment with a drug or compound
Resource: https://clue.io/

Up-regulated or higher (51):
AGR2, ANXA4, ATP9A, AZGP1, BEX4, BIK, CCNG2, CD302, CD36, CD55, CDK19, CHMP4A, DHRS3, EFNA1, ETV1, GALC, GPNMB, GRN, ICAM1, IGBP1, IL1R1, IRS2, LDLR, LDOC1, LOC100506168,
LPIN1, MAFF, MAGED2, MBTPS1, MLPH, MYC, NEDD4L, NUPR1, OGT, PAN2, PGLS, PLAT, PROS1, SLC16A6, SLC67A1, SPATA20, SPRY1, SQSTM1, SULF1, SULT1C2, TFPI2, TM4SF1, TPP1, TSPAN31, TSPAN8,
ZC2HC1A

Down-regulated or lower (62):
ADM, AK4, ARPC5L, ASF1B, CA2, CCNE2, CDC25A, CDC6, CKB, CTPS1, CYCS, DDIT4, DTL, EMP3, EZH2, FAM162A, FEN1, FHL2, GAL, GGH, GINS1, GINS2, GLIPR1, H4C3, HAT1,
HELLS, ICMT, JCHAIN, KRT13, KRT14, KRT5, LAPTM4B, LMNB1, LTF, MCM10, MCM3, MCM4, MCM6, MLEC, MMP9, MYBL1, MYBL2, MYCBP, PARP2, PCNA, PGAM1, POLE2, PPP1R3C, PRPF4, PSMD2,
RFC3, RFC4, RPL37A, RRM1, RRM2, SPP1, TFRC, TPD52, TUBG1, TYMS, UCHL1, ZWINT

Set: LJP006 MDAMB231 24H-WYE-125132-0.37
